BD-02-US28_0.1uM
Homo sapiens, Harmonizome dataset NIBR DRUG-seq U2OS MoA Box Gene Expression Profiles

Dose=0.1uM, Nvp-qav-680, Angiogenesis Inhibitors;Apoptosis Inducers;Nicotinamide Phosphoribosyltransferase (NMPRTase) Inhibitors targeting PTGDR2 (Novartis, 11508736)

Link: https://pubchem.ncbi.nlm.nih.gov/compound/11508736
Set type: drug perturbation
Association: gene-drug perturbation associations by differential expression of gene following drug perturbation
Measurement: gene expression by RNA-seq

Increased expression (4):
GNAS, JPT1, THOC6, FXYD6-FXYD2

Decreased expression (1):
- NME1-NME2 (NME1-NME2 readthrough)
